CRCGN012_HEPG2_24H:M07
Homo sapiens, Harmonizome dataset Carcinogenome Chemical Perturbation Carcinogenicity Signatures

chloroform 39.8 um perturbation at 24 h in HEPG2 (Carcinogenome)

Set type: small molecule perturbation
Association: gene-small molecule perturbation associations by differential expression of gene following small molecule perturbation
Measurement: gene expression by L1000 assay

Increased expression (19):
- SLC27A3 (solute carrier family 27 member 3)
- MAPKAPK5 (MAPK activated protein kinase 5)
- ST3GAL5 (ST3 beta-galactoside alpha-2,3-sialyltransferase 5)
- CHMP6 (charged multivesicular body protein 6)
- POLE2 (DNA polymerase epsilon 2, accessory subunit)
- RXYLT1 (ribitol xylosyltransferase 1)
- PFKL (phosphofructokinase, liver type)
- JADE2 (jade family PHD finger 2)
- DCUN1D4 (defective in cullin neddylation 1 domain containing 4)
- RRS1 (regulator of ribosome synthesis 1)
- ADH5 (alcohol dehydrogenase 5 (class III), chi polypeptide)
- MICALL1 (MICAL like 1)
- CEP57 (centrosomal protein 57)
- LOC122526780 (uncharacterized LOC122526780)
- PMM2 (phosphomannomutase 2)
- PIH1D1 (PIH1 domain containing 1)
- CPT1B (carnitine palmitoyltransferase 1B)
- FRG1 (FSHD region gene 1)
- PWP2 (PWP2 small subunit processome component)

Decreased expression (35):
- VAT1 (vesicle amine transport 1)
- RPS4Y1 (ribosomal protein S4 Y-linked 1)
- SLC25A13 (solute carrier family 25 member 13)
- LDHD (lactate dehydrogenase D)
- GTPBP8 (GTP binding protein 8)
- ADI1 (acireductone dioxygenase 1)
- CNDP2 (carnosine dipeptidase 2)
- PCNA (proliferating cell nuclear antigen)
- ZDHHC6 (zDHHC palmitoyltransferase 6)
- ZMIZ1 (zinc finger MIZ-type containing 1)
- ST6GALNAC2 (ST6 N-acetylgalactosaminide alpha-2,6-sialyltransferase 2)
- MRPS2 (mitochondrial ribosomal protein S2)
- DNAJA3 (DnaJ heat shock protein family (Hsp40) member A3)
- TLCD3A (TLC domain containing 3A)
- DERA (deoxyribose-phosphate aldolase)
- MAPK13 (mitogen-activated protein kinase 13)
- FGFR4 (fibroblast growth factor receptor 4)
- EIF5 (eukaryotic translation initiation factor 5)
- CCNB1 (cyclin B1)
- FAT1 (FAT atypical cadherin 1)
- DUSP11 (dual specificity phosphatase 11)
- ATP6V0B (ATPase H+ transporting V0 subunit b)
- GNAS (GNAS complex locus)
- XPO7 (exportin 7)
- KEAP1 (kelch like ECH associated protein 1)
- PRELP (proline and arginine rich end leucine rich repeat protein)
- GDPD5 (glycerophosphodiester phosphodiesterase domain containing 5)
- F5 (coagulation factor V)
- ZNF706 (zinc finger protein 706)
- THBS2 (thrombospondin 2)
- NLGN4Y (neuroligin 4 Y-linked)
- OR1E2 (olfactory receptor family 1 subfamily E member 2)
- OR7A17 (olfactory receptor family 7 subfamily A member 17)
- CYP4F3 (cytochrome P450 family 4 subfamily F member 3)
- SV2C (synaptic vesicle glycoprotein 2C)
